Organism: Homo sapiens
Source: BioGRID ORCS
Library: Brunello (human) (CRISPRn, knockout, Cas9)
Format: Pool, positive and negative selection
Genes scored: 18884
Analysis: MaGeCK
Hit criterion: Score.2 (FDR) < 0.05 OR Score.4 (FDR) < 0.05
Study: Manzano M (2018), PMID 30111820

Hits (1581):
LSM2, VCP, PSMB4, RPS18, GART, SNRPD2, PRMT1, DTYMK, ERCC2, RPL7, PSMG3, EFTUD2, RPL19, SNRPF, CCND2, GINS2, DAD1, HSPA9, PRELID1, RPS3A, ALDOA, MTHFD1, TAF6, VARS1, HSPA5,
PSMA6, BUB3, POLR2L, RPS4X, WASHC1, HMGCS1, RPL21, MARCHF5, RPS19, PSMD4, RAD51, RPS10, CDK1, MAT2A, U2AF1, UBA1, BIRC5, TUFM, SARS2, RPS6, LARS1, TERF2, ATP6V0C, RPP21, UXT,
CCDC28A-AS1, PTPMT1, RPL27A, ATP5F1E, EIF6, MCL1, RPL6, ACTL6A, G6PD, MRPL4, PHF5A, AK2, TOP2A, HSCB, PHB1, SNRNP25, COPA, PSMB1, HUWE1, RPL35A, MTREX, CLP1, BTF3, HARS1, TELO2,
NOP58, NEDD8, RPSA, PRC1, PAICS, DHX30, RPL31, UBL5, CENPN, MCM7, PRPF19, ATP6V0B, ANAPC11, EIF2S3, DOHH, UROD, PSMB7, EIF1AX, XRCC5, MRPS16, SMU1, RPL17, RPS13, MFN2, GPN2,
YARS2, TEDC1, RPL23A, RFK, PRIM1, SSU72, SRP54, NOL10, FAU, RFC2, PRIM2, NDUFA1, RPF2, TAF1C, MRPL41, PGAM1, PHB2, DDX54, SNRPD3, PSMD2, EXOSC7, EIF2B3, RPUSD4, RPS27, PNPT1,
ITPK1, GFPT1, CAPZB, TWNK, AP2M1, RPL17-C18orf32, CENPM, NAA10, MRPL34, NFS1, PSMA5, AP2S1, TSR2, ATP5F1A, DDX55, SYS1, LTO1, RPL4, DPH3, IPPK, FBL, SRSF1, STX4, AURKB, GPN1,
PPP4C, SSB, MRPL15, ZMAT2, SNRNP35, PWP2, WDR43, DCAF1, DUX4, SPDYE6, PGK1, GMPPB, RPL26, CARS1, ATP6V1B2, EIF3E, PSMA4, RPL32, RANGAP1, COPG1, DDX20, ARL2, ATP6V1A, NOL9, MARS1,
SNRPG, RPS8, ISY1, NIPBL, COASY, MRPL57, NSA2, IMP4, TIMM10, PDE12, CDK6, PGD, GFM1, RPL37, NHP2, MCM3, MARS2, RPUSD3, REXO2, PES1, POLR2F, ATP6V1D, PSMB2, ILF2, WDR74,
INTS1, SUPT16H, FECH, LUC7L3, SF3B1, PMPCB, LSM5, NDUFS1, EIF3I, NMD3, NAPA, RPL11, DCTN5, DDX28, ATP1A1, SUPV3L1, RTCB, SS18L2, KPNB1, RAN, CKAP5, ORC6, CSE1L, CFLAR, RPS16,
HSPE1, EXOSC2, RPS12, ADSL, TMEM127, NCBP1, RPL18A, ILF3, MRPL11, TARDBP, CCT7, SPDYE2, GNL3, RSL24D1, PGS1, DPAGT1, MCAT, PLK4, LSG1, GNL3L, ZPR1, SRP9, PRMT5, POP7, BRF1,
FCF1, HSPD1, LRRC37A3, PRPF39, POLR3K, RPS20, ATIC, EXOSC9, TRMT5, POLR1C, TUT1, ZCRB1, MRPS7, MED8, CHEK1, VPS25, CENPK, NDUFV1, RPL13, WDR18, NARS1, CCT2, VMP1, ALG2, RPP30,
PCNA, DHFR, TIMM9, DNM2, CIAO2B, WDR5, MDM2, IARS1, RACK1, TOP3A, PSMC2, KANSL3, LDLR, ACTR2, UQCRC1, KARS1, SF3A1, METTL3, ACTR10, PSMD14, DDX41, SAE1, GGPS1, YARS1, INTS5,
TICRR, EMG1, CHD4, ALG1, MYH9, SMC1A, PRELID3B, BUD31, HDAC3, UBA2, COPS4, LRPPRC, PPCS, ATP6V1E1, IPO13, WDR55, NELFCD, PSMD6, PDRG1, WDR3, CIAO3, UAP1, RPA3, RUVBL1, MRPL44,
CCT6A, CLTC, MRPS23, GMPS, NUDT21, RPS27A, RABGGTB, RRM1, MED10, EIF4E, CYCS, RBM17, CPSF3, SMARCA5, ATP7A, MRPL40, KAT8, CDC45, GOLGA6L6, ELL, SAMM50, CDC73, GTPBP4, PSMD3, LSM7,
TIMELESS, RPL34, NDUFS5, MOCS3, LSM11, THOC6, KIF11, RPL7A, RPL18, POLD1, MCM5, NSF, BUB1B, GTF2B, RPL15, DIS3, HINFP, DHX33, MRPL49, RPL3, RPL8, MRPL13, ELAVL1, UBA52, GAPDH,
GEMIN8, GTF3C5, KEAP1, RPS11, SLC30A9, XPO5, ABCE1, LRP10, SASS6, IL6ST, RPS21, NLE1, SNRNP40, RPS24, HAUS6, TRAPPC1, DDX10, SNRPD1, BRIX1, PSMD12, EIF4A3, RPS14, MDN1, EIF4G1, NOL12,
TRAIP, RPS15A, NCAPD3, CDC7, PARS2, RPS5, FOXRED1, HAUS5, TFRC, STRAP, ARCN1, TCP1, DDX46, MRPL51, CLPX, MRPS34, SRP14, DDX59, INTS13, TRIAP1, MRPL19, NIP7, ARMC7, PSMA3, TUBB,
MRPS18A, NOC4L, CCT3, MRPS2, GTF2H4, CKS1B, DHPS, PPP6C, STN1, RPS23, MRPL21, USP39, VPS52, TOMM20, NOB1, MRPS12, ELP3, RNPC3, RBMX, PRPF8, CSTF3, PPP1R10, MRPS21, CTDP1, DCTN4,
PSMC6, EIF2B1, MRPS25, XPO1, MYBL2, RPS3, ATP2B1, MED4, DHX15, MED21, COPE, RPL10, MAK16, SPDL1, PMF1-BGLAP, MBTPS1, PSMD7, ECD, PSMA7, SEPHS2, HUS1, QRSL1, RPL37A, MRPL54, AFG2A,
CENATAC, RABGGTA, RPA1, COX7C, PPAT, DDX51, HNRNPH1, DNA2, CIAO1, OGT, NAA20, MED11, NUP155, NUBP2, MRPL17, NMNAT1, TRRAP, SRSF2, MTG1, RPL39, GINS1, TPI1, ELOB, NOP16, IGBP1,
RPS17, MCM2, NPIPB3, VARS2, PPWD1, INTS15, SLC25A44, TRAPPC11, DDX21, LSM12, NAA50, PSMC5, DARS1, EMC6, GOSR2, FDXR, SDHA, SMC5, NAA15, RBM39, RPL27, SEC13, CLUH, GTF3C4, HNRNPK,
POLR3A, LIPT1, ABHD17A, GTF2H1, RCC1, TUBGCP3, ALG11, STX18, SDAD1, METTL13, EIF3B, XAB2, WDR36, FPGS, POLR3H, MEAF6, INCENP, GEMIN4, COA6, RNGTT, SMC2, SF3B5, TPRKB, ZFP36L2, HAUS3,
PRORP, RAD51C, DNLZ, PPIL2, WDR77, WDR73, NDUFB7, RPAIN, RFC5, UTP20, UBAP2L, NCAPD2, DDX27, MEF2D, SMARCD1, CENPO, RRN3, ZNF626, PRPF38A, UTP15, PLK1, XPNPEP3, ARPC4, ATP1B3, ELOC,
COPS3, GET3, SPC24, HARS2, TBCC, SEM1, FARSA, TACC3, ZBTB7B, CHAF1B, VPS51, CCT4, PYROXD1, SEC61A1, DHX8, MTG2, RUVBL2, YRDC, MRPS30, COG3, KRR1, PAFAH1B1, RNF20, NUP85, FARS2,
TTC1, RPLP0, POT1, SUPT5H, BANP, ATP6AP1, DCPS, LSM4, DUT, SFSWAP, ZNF335, KDSR, RTTN, COPB1, GOLGA6C, GOLGA6L1, GLRX5, TAF4, UPF2, ATP6V1C1, RPL5, EIF2S1, LRR1, UBA3, GNL2,
PTPN11, DKC1, MRPS18B, LIAS, TAF8, MRPS9, NDOR1, RPS29, CENPA, JTB, TBCD, PRPF3, IPO9, LARS2, METTL14, EIF1AD, ADAR, NSMCE1, DDX6, SBDS, RIOK1, EEF1A1, MRPS26, RRP7A, MIPEP,
ISG20L2, REEP4, COX11, CHCHD1, HAUS4, MED14, THAP11, DDX47, SNW1, FDX2, POLR2J, TRMT112, ABCF1, TUBA1B, GTPBP8, NOP10, HNRNPC, RPP14, RARS1, PMPCA, SOD2, SKP1, QARS1, AGO2, COPS2,
SRSF10, TAF2, RBM25, NMT1, SLC5A3, RPS15, NDUFA2, ELP2, NDUFB10, RAD9A, LETM1, NDUFA8, GBF1, TFAM, WDR75, SPOUT1, RMP64, CCNB1, POLE, MTF1, HYOU1, RPL24, MECR, RARS2, CLPP,
BPTF, RBBP4, NUTF2, TRIM43, SRSF7, POLR3E, COQ2, PLRG1, GTF3C3, DDX23, HMGCR, UTP11, AARS1, MRPL38, MYB, PRPF38B, TOPBP1, BARD1, VPS72, CENPC, AFG2B, TFIP11, INTS3, METAP1, GTF2E2,
RRP1, RAD1, DLST, TRUB2, CHCHD4, RSL1D1, BCL2L2-PABPN1, INTS4, TIMCC, PHAX, LSM10, NANOGNB, NSL1, NDUFB11, ZC3H13, COPS5, DNAJC8, RCC1L, TAF6L, EPRS1, GINS4, AQR, DNAJC11, RFC3, ANKRD49,
SAP130, ANKLE2, SON, SSRP1, CEP192, KIF23, MRPL52, UBE2D3, MTERF4, C1QBP, EIF3CL, RNF40, GARS1, UTP14A, ESPL1, DTL, CTC1, MCRS1, SHQ1, IARS2, POLD2, CYC1, GOLGA6L4, NOL6, AMD1,
SLC30A1, EXOSC8, UHRF1, DNTTIP1, RPS28, MED15, DOLK, CEP85, PPA2, RGPD1, NOA1, RTEL1, HEATR1, FTSJ3, NDUFA13, RPTOR, COX17, IMP3, SMC3, ALG13, TTC27, ERAL1, MAPK3, DNAJC17, CCNH,
PELP1, MED6, NUBP1, PTDSS1, CENPW, ZC3H8, UTP25, CDK9, TARS1, DLD, ALAS1, GRSF1, MRPL30, CCDC93, SDHAF2, TSEN2, DDB1, MBTD1, FXN, PPP1R8, XRN1, ABT1, PMM2, EXOC3, TMX2,
SEC61B, INTS14, NELFB, LIG3, PMVK, UTP4, ORC3, ETF1, ACAD9, DRAP1, CTNNBL1, EP300, KANSL2, SPRR2A, NARS2, VPS13D, ZWINT, MRPL36, DBR1, EP400, UBE2I, ESF1, COG8, ATPAF2, SNRNP200,
RPL10A, NDUFC2, PSMD1, PET117, TANGO6, MEN1, ELOF1, CAMLG, CDK7, ZNHIT2, ORC1, DCTN6, DDOST, PSMC3, NOP56, PFAS, NUS1, BAP1, BRD2, IKZF1, POLR1H, PSMD11, SMS, MRM3, MRPS14,
NSMCE3, DHX38, EIF4A1, NDUFAF1, EARS2, LYRM4, TRMT6, DCTN2, MSTO1, SPDYE2B, LONP1, CHMP6, PRKRIP1, UTP6, MRPL22, TOMM40, STAT3, SRBD1, FASTKD2, MPV17L2, AASDHPPT, MIS12, MTERF3, POLR1E, OR4F17,
NDC1, ZNG1E, RBX1, SACM1L, COX16, WEE1, CNOT1, MRPL14, ZCCHC8, COX7B, RPL7L1, YEATS4, AARS2, ZRSR2, FLI1, BATF, ZFC3H1, TKT, COQ7, TRIT1, CFAP298, SNIP1, OXSM, EXOSC4, NAA25,
NGRN, ZMAT5, METTL1, CENPL, ISCA2, PPA1, EIF3A, TXNL4B, MRPL47, PSMC4, CHTOP, RPL36AL, SDHB, EIF2B2, MED12, TSC2, OPA1, XRCC6, PFDN2, GTF2A2, MRPS22, TSC22D4, MIS18BP1, U2SURP, SGF29,
CS, RPL36, METTL17, TTI1, TAMM41, FAM50A, ATP6AP2, ECT2, PGLS, POP5, GFER, CTU2, HIRA, GADD45GIP1, PTPN23, H2AZ1, TRAPPC8, BUD23, VPS18, ATP5F1B, SAP18, CMTR1, EMC4, TAF13, INTS8,
BRCA2, IK, PSMA1, HEMK2, TINF2, ASH2L, RCL1, SMC6, TAF7, POLR2K, XPR1, UBE2Q1, ZNF217, DICER1, IPO11, SENP6, METTL16, RMND1, GET1, RER1, CUL3, UQCRC2, SLC25A26, EIF5, NDUFB8,
TARS2, ELAC2, ATP5F1D, TBL1XR1, BCS1L, UTP23, POLR2D, HSPA14, NDUFS7, ENO1, NADK, NUP50, NDUFA9, ZNF281, XRCC3, DHX36, ADAT3, COX14, CASC3, TIMM13, GATAD2B, TP53RK, SMG7, LAP3, THOC3,
RRS1, RPL38, TUBGCP5, BLTP2, CTCF, FIP1L1, SKIC8, ELP5, ATP5MF-PTCD1, ANAPC2, RAB7A, AK6, WARS2, WDR82, POLR1D, CRLS1, CCDC22, THG1L, ATP5PB, TPR, KLF2, UGP2, PSMD13, THOC1, RACGAP1,
INTS10, POTEF, VPS28, PPP2R1A, CTU1, PPIH, NDUFC2-KCTD14, ZNF207, CRNKL1, TRAPPC4, UQCRB, HNRNPL, CRCP, MRPS27, MAU2, CT47A5, HYPK, SFPQ, SLU7, INTS9, RBM19, BCAS2, MRPL10, RPL9, ZNF622,
SRSF3, SPRR2B, SNAPC2, POLR2G, CHMP4B, CD2BP2, POLE2, PCBP1, NUP214, EEFSEC, SAP30BP, DONSON, POP4, CBLL1, LSM6, CHMP5, CTR9, MRPL37, PPIL4, MCMBP, SF3A3, NUP107, POLD3, MTO1, TSFM,
ZNF407, SLC35B1, SBNO1, UBE2T, IPO7, DDX42, CTPS1, CAND1, RAD50, NDUFA11, GTF2A1, LIN52, NDUFB6, SMNDC1, DR1, FASTKD5, MRPL58, NDUFS2, NUF2, RRP15, TXN, WDR7, NOP2, LRRC37A, AGAP9,
GOLGA6L10, SINHCAF, LSM8, ST20-MTHFS, DDX5, VPS16, RPE, MRPL24, RANBP1, SF3B3, PTBP1, AURKAIP1, TTK, EEF1G, POLR2C, RPN1, PKMYT1, MRPS5, RPP25L, SYMPK, MED23, DDX1, WDHD1, H2AC14, DMAP1,
SNRPE, PPP2CA, DNAJC9, SOD1, SNRPA1, CDAN1, POLR2H, SKP2, MRRF, EIF3C, ARFRP1, PPCDC, TRIM49C, EEF2, INTS6, HTRA2, RRP9, NSMCE2, GAR1, NPLOC4, NDUFB4, TIMM29, TACC1, POLR3F, OGDH,
MRPL20, RPL13A, HNRNPU, SNU13, NOL8, CLNS1A, ATP6V0E1, SNAPIN, ST20, GTPBP6, NDUFB3, YKT6, CDT1, KMT2B, RPAP2, SRSF11, NACA, COPB2, MRPL55, TRAPPC5, MRPS10, RPS9, NPIPA1, MON2, RTF1,
GLE1, ERCC3, GPS1, DDX39A, MZT1, TPT1, LTV1, DLGAP5, PGM3, SMG5, DNTTIP2, DIMT1, PISD, EIF3D, HAUS7, RBM22, CENPT, DAP3, ELP1, GALNT13-AS1, UQCRQ, AURKA, NUP133, UBE2N, CDC37,
TSLIG3B, CDCA8, TIMM23, HJURP, NAE1, TAF3, RNMT, SEC23B, NDUFC1, COG4, PSMG2, MED18, WDR44, ATRIP, CSNK2B, POM121, SNF8, RFT1, FNBP4, EXOSC6, POLR1A, NDUFS8, PDCD2, PAK1IP1, MRE11,
NDUFAF8, HNRNPD, PAM16, HCFC1, DHX37, DMAC2, RPL35, KTI12, NUP58, MFAP1, NUP98, SUPT4H1, POLR1B, DET1, IDH3A, TUBGCP2, CLSPN, RPLP2, SRD5A3, GRWD1, CTBP1, PPIAL4C, VIRMA, URB2, TSR1,
WAC, NFYC, CHP1, METTL15, POLR2J3, NUP93, DCAF13, DHX9, CFL1, RRM2, NXF1, RASA2, PCGF1, CDK2AP2, PSMC1, CDC16, RBBP5, MRPS6, MTIF2, MTBP, OSBP, ATP6V1G1, TRNAU1AP, PSMA2, GOLGA8K,
AAMP, YAE1, POLR2I, POLR2A, PSMD8, PTCD3, NAA30, CDCA3, MED31, CHURC1-FNTB, SEPTIN7, THOC2, BRCA1, CDIN1, CDK2, HMBS, VPS33A, RNF113A, MMGT1, COX15, CCT8, DCAF7, NUP43, CINP, PPP1CB,
SF1, SUDS3, CPSF1, PLGLB1, MEPCE, PCF11, NOP14, WDR33, MTOR, GNG5, FANCE, URI1, CNOT3, TOP1, MRPL9, SPDYE1, TRIR, TAF1B, PPP1R15B, INTS7, PIK3C3, MRPS31, TNPO3, GNPNAT1, GINS3,
TMEM258, MVD, RBM42, COMMD2, NUP205, ADSS2, PSTK, TXN2, DYNLRB1, VEZT, FUBP1, BMS1, MED29, KIF4A, ANAPC4, RPS19BP1, ARPC2, SF3B2, CHAF1A, CDC123, INO80, PRPF18, CPSF6, COA5, SLC25A22,
XRN2, WDR81, MALSU1, DDX3X, CCAR1, MED27, TMED2, SNAPC1, PPIE, PPIL1, RPRD1B, SLC35A2, VMA21, SETD1B, GEMIN2, DCLRE1B, ANAPC1, POLRMT, NRBP1, GRB2, NUP210L, EMC1, FNTB, COPS6, KHSRP,
GTF3C1, CGB1, WDR70, STIL, NDUFA6, COPZ1, LYSMD1, RPA2, ARID2, SUCLA2, CAB39, TXNRD1, TMEM41B, LCE1B, UBAP1, IRF4, CCNC, TRIM49D2, UBIAD1, MRM2, CDC5L, MCM10, MIS18A, NDC80, MED7,
MRPS33, NDUFAF3, SLC39A7, SRPRB, CCT5, NPIPB6, RPS26, USO1, POLR1G, ZFR, SEH1L, UBE2M, TRMT61A, DNAAF10, AHCY, SRSF6, NRF1, AFG3L2, SPEN, TGS1, TRAPPC2L, SLC35A1, SMN1, CDC23, OXA1L,
SMG8, SRPK1, DERL2, ERVW-1, INTS11, WDR46, MBD3L4, HSD17B10, METAP2, BUD13, PSMC3IP, UBR4, POP1, FLII, GEMIN7, HAPLN2, MMS22L, MBNL1, POLR2M, HNRNPA1, RBM10, CAPRIN1, TNPO1, MGA, EXOSC10,
NUP160, AIRIM, RBFA, POLR2B, TEDC2, ICE1, WNK1, SMC4, COP1, PET100, LIPT2, UTP18, ZNF781, TAF1, EIF3H, RMP24, KDM1A, ZNF236, STARD7, SRFBP1, CACYBP, NOC2L, UPF3B, KCMF1, CSNK2A1,
AGAP4, GLS, VMA12, API5, DDA1, YTHDC1, CDK12, MCM6, PYM1, SMG1, MED22, SUSD6, HMGA1, PSMG1, NUP88, IFITM3, ATP5ME, CHTF18, PCID2, ZBTB2, SARS1, RFWD3, MRPL43, ACD, EIF3F,
ADRM1, SRP19, RIC1, PCBP2, ZFX, 729574, MRPS24, ZC3H10, SETDB1, ZNHIT6, ZNHIT1, NAT10, NR2C2AP, SUMO2, MBD3L2, ATP6V0D1, CHERP, RPAP1, NAMPT, MUC12, RIOK2, PPP1R11, NDUFA3, MRPS15, MRPL3,
PDAP1, CDRT15P3, TSEN15, POLA2, EIF2S2, REXO1, SLC16A1, ACTR3, B3GALT6, SLC25A33, SLC25A25, MRS2, EXTL3, COX7A2L, RB1, BPY2, OR2F1, MACROD2, CARHSP1, SOCS2, ZNF260, CHD1, CIMIP5, TP73, SERPINB12,
CELA3A, KLF10, TRPM6, ARID1A, TGDS, FAM20B

Screen: Cell-essential and growth restrictive genes in BCBL-1 (clone)
Genes with a significant Mageck neg score are cell essential in the BCBL-1 (clone) cell line|Genes with a significant Mageck pos score are growth restrictive in the BCBL-1 (clone) cell line
Cells: BCBL-1 (clone) (Primary Effusion Lymphoma Cell Line)
Setup: Timecourse, 14 Days
Phenotype: cell proliferation
